Gene list: Quinapril-2500 mg/kg in CMC-Rat-Kidney-1d
Species: Rattus norvegicus
Database: Enrichr library DrugMatrix
Set type: genes differentially expressed in rat or human cells and tissues after a compound
Resource: https://ntp.niehs.nih.gov/drugmatrix/

Up-regulated or higher (278):
Tacr1, Pitpnm1, Trak1, Map3k12, Ppcs, Usp40, Mrpl30, Abcc4, Klc4, Nherf1, Psme1, Papss2, Acss2, Fahd2a, Spcs3, Pbld1, Ets2, Rpl10, Rnf19a, Son, Adnp, Rpl29, Mgst1, Nme1, Ptcd3,
Tln1, Gsr, Ptgds, Chpt1, Araf, Sparc, Sptbn1, Nomo1, Park7, Nr1h4, Ltap1, Sert1, Pts, Atp2b1, Trappc2l, Prph, Rpl35a, Smad5, Vkorc1, Cdk1, Map2k5, Ncoa1, Esd, Nme2, Slc22a18,
Ephx2, G0s2, Txn1, Fn3k, Fah, Tmcc2, Klk1b3, Stt3b, Ren, Cyp4f6, Pck1, Rps3a, Cyp2e1, Fbxw5, Ppm1f, Ppp1r18, Pdzk1ip1, Ndufs7, Ivns1abp, Cltrn, Prdx1, Stmp1, Khk, Adtrp, UGT1A6,
Itpa, Acp5, Tmed9, Mrpl15, Eif4a1, Wipf1, Rps5, Hsbp1, Hnrnpm, Cnn3, Bcap31, Atp5mf, Nnt, Eif3h, Anpep, Hmga2, Slc45a4, Faap24, Hypk, Churc1, Rnaset2, Palm2akap2, Eif2s1, Hadh, Cisd3,
Ezr, Pc, Acaa1b, Stard10, Nptxr, Nat8f3, Nedd4, Sec31a, Glod5, Gpx2, Pgcka1, Hmox1, Ppp1r1a, Tmem134, Rpl32, Osbpl9, Kmo, Dyrk2, Uqcrh, Lrpprc, Chdh, Med25, Ugdh, Nfib, Pdcd2,
Ppp2ca, Msl2, Ankrd13c, Vps29, Eci3, Pon2, Cubn, Tns1, Vdac3, Ehhadh, Adora3, Hspa8, Dpp4, Cmc1, Mtrf1l, Fgf9, Slc22a2, Il33, Hrg, Rps7-ps20, Sod1, Fibp, Btbd2, Coq3, Ephx1,
Kdelr2, Gstm1, Gsta3, Sod2, Erlin1, Prelid1, Tmem150a, Cyp3a23-3a1, Fcgrt, Bex3, Tmem51, Os9, Ndel1, Acly, Ddc, Ndfip1, Folr1, Mgp, Irak1, Ankrd46, Gda, Scn1b, Mrpl4, Tgoln2, Ndufb11, Mtarc2,
Gstp1, Mif, Popdc2, Grm7, Sdhd, LOC100125365, Dus1l, Eif4g2, Slc17a5, Rps17, Rps11, Ndufb8, RGD1561181, Eif5, Slc6a8, Rho, Hand1, Akr7a3, Mmp14, Lamtor2, Enpep, Npc2, Clpp, Slc13a2, Creg1,
Desi2, Mpst, Krt7, Prss8, Gphn, Hspa5, Herpud1, Dusp11, Calml4, Acaa2, Pklr, Gnmt, Slco2b1, Add3, Cyp2c6, Psmd11, Ibsp, Mcrip2, Chd1l, Mrpl18, Ptpa, Slc25a4, Arid2, Enpp3, Haao,
Prdx2, Ripk4, Bach1, Gchfr, Glb1, Med1, C5h1orf210, Cpt1a, Ak2, Rps15, Rps20, Smim7, Glyatl2, Atp5mc1, As3mt, Abcb6, Slc6a18, Etnk1, Rps19, Mxd4, Decr1, Tpt1, Xylb, Col4a5, Lrp2,
RGD1564906, Tst, Kti12, Tarbp2, Plpbp, Gsta2, Napa, Cltc, Pah, Rbpms, Cyb5a, Kcna2, Psmd2, Atp5po, Osgin1, Ift38, Slc22a12, Psma2, Gss, Rps8, Src, Bdh2, Alad, Dgkg, Slc9a3,
Fh, Sctr

Down-regulated or lower (322):
Serp1, Dio1, Hpgd, RT1-Da, Galnt11, Mlycd, Camk1, Crtap, C18h18orf32, Commd8, Txnip, Phb2, Calb1, Pcbp1, Serf2, Scp2, Acta2, Trim35, Calm2, Nit1, Samm50, Plau, Mrpl28, Cnpy3, Prc1,
Slc38a2, Ndufb7, Rheb, Sostdc1, Echdc2, Clpx, Nudt4, Atp5f1d, Sdhb, Anp32a, Rab17, Zfp36l2, Rbm8a, Atp5mc2, Rbis, Cdo1, Ldha, Cotl1, Pola2, Ndrg1, Gclc, Ei24, Cbr4, Btg2, Slc16a1,
Akr1b1, Tubb5, Bckdk, H1f0, Hexa, Glul, Smim14, Ywhah, Flna, Mpc1, Trim28, Dpys, Tsen34, Cstb, Atp5f1a, Bmal1, Rmnd5a, Psma4, Mrps7, Ca2, Atp1b1, S100a1, Perp, Cwc27, Abhd17c,
Cdc42, Atp6v1a, Wsb2, Egf, Zfp36l1, Pyroxd2, Mrpl16, Timm8a1, Bok, Guk1, Ccn2, Ndufa5, Use1, Suclg1, Spp1, Immt, Atp1b3, Wfdc2, Defb1, Dcxr, Sft2d2, Rarres2, Psma1, Iah1, Slc37a4,
Pnp, Cp, Zfp330, Prodh2, Fahd1, Tmem183a, Lage3, Atp6v0e2, Timm23, Psmg1, Pabir1, Ctbp1, Pias2, Hmgn1, Atp5mc3, Ddit4l, Csrp1, Cops9, Aadat, Atp6v1c1, Hibadh, Anxa5, St3gal6, Copb2, Ndufs6,
Maf, Arf4, Anp32e, Slc19a1, Selenow, Ahcy, Pacc1, Grpel1, Depp1, Ivd, Igfbp5, Cavin3, Bri3, Atp6v0b, Akr1a1, Tff3, Wbp2, Rpl39, Apcs, Cox7a2l, Swi5, Kifc1, Srsf11, Rpsa, Babam2,
Sdcbp, Tpm4, LOC494529, Atp5f1c, Epcam, Upb1, Coprs, Nek7, LOC103690178, Rab29, Gnb1, Acadm, Macroh2a1, Gbe1, Kmt5a, Rwdd4, Hacd2, Rhoc, Mrpl53, Mpnd, Fbxo7, Cndp1, Dpp7, PTHR1, Golga7,
Rab11a, Dram2, Acox1, Atp6ap2, Manba, Retsat, Rida, Cdc50a, Ldhal1, Gatm, Tspan3, Hao2, Eef1b2, Itm2c, Thnsl2, Canx, Echs1, Cryab, Gk, Tbca, Gpha2, Slc31a2, Rhoa, S100a16, Tmlhe,
Uba2, Grhpr, Ccdc47, Bsg, Hspe1, Pgam1, Stmn1, Pgk1, Eps8, Dstn, Gfm1, Pole4, Hbs1l, Vdac2, Nrep, Mapk6, Cd63, Btf3, Tmem14c, Tmbim6, Mdh2, Gclm, Trir, Tardbp, Igfbp3,
Sccpdh, LOC302085, S100a4, Copz1, Pdcd7, Coa5, Lamp2, Ccni, Tsc22d1, Acadl, Irf2bpl, Fbln5, Dnajc9, Actr10, Lamp1, Pccb, Gucy1b2, Slc35b4, Bckdhb, Rpl6, Pkig, Tmem256, Snw1, Acy1, Slc7a12,
Hnrnpk, Selenop, Cxcl16, Mogs, Wdr83os, Ermp1, Pnrc1, Pgrmc1, Selenof, Agxt2, Cox5a, Rin2, Slc12a7, Wdr13, Papss1, Btbd1, Cisd1, Smpd1, Mrps16, Vps25, Cycs, Pip4k2c, Spp2, Slc22a1, Txndc15,
Hnrnpf, Sub1, Pmpca, Skap2, Slc25a3, Slc3a1, Abhd14b, Isyna1, Umod, Cdh1, Slc66a2, Ubxn6, Tnc, Ethe1, Mtch2, Cryz, Mrpl41, Ppfibp1, Ubl3, Ndufb10, Snx3, Parp16, Uap1l1, Kgd4, Psph,
Sult1c2a, Mgat3, Uba3, Acsm2, Cpeb4, Acat1, Mrfap1, Mal2, Spon1, Plpp3, Rtl8a, Pttg1ip, Slc4a4, G6pc1, Bola3, Gamt, Prp2, Tagln, Dek, Mrpl9, Rps6, Gpx3
